Organism: Homo sapiens
Source: Enrichr library RNAseq Automatic GEO Signatures Human
Set type: genes differentially expressed between conditions of a GEO RNA-seq study

Up-regulated or higher (250):
CRYBB1, CYRIA, KDM6A, MLC1, SDHAP1, MYH7, CBR3, RGPD1, GJA1, TMCC3, MAGEL2, DPP3P2, AC093838.4, MLPH, KB-226F1.4, NPIPP1, COL15A1, PCSK6, DOCK10, PLEKHG4B, NBPF26, TCIM, PPFIBP2, BMS1P10, WNT9A,
PCDHGA10, RHOXF1, ZBED10P, FAM193B, EDA2R, LIAT1, PDRG1, OCA2, ALDH1L2, STAT6, RPSA, BCAT1, ANXA1, CYP4F24P, ETS1, AHNAK, CDK11A, SIK1, TMEM45B, RNF225, ADAMTSL1, ZNF208, AC011043.1, CCDC74A, KLF5,
MBOAT1, ZNF835, TNNT1, WASHC1, SEMA3C, RP11-701H24.9, ELF4, BCRP2, RP1-283E3.4, PTGES, TNFSF9, AL592183.1, AOX1, BMS1P13, S100A11, ZNG1C, EMP1, CA12, WNT7B, APBA1, SCNN1B, HCG22, NPHP3, UPP1, LAMC1,
BCO1, MEST, THEMIS2, S100A10, MFSD2A, MGST1, PCDHGB4, HOXA4, SLIT3, FLNB, FAM153A, DNAJC22, MAL, CTD-2554C21.2, DIRAS3, RBM47, DMBX1, SMTNL2, SLC1A5, ZNF667, ZFX, TMEM100, SLFN11, RGPD2, COL5A2,
SLC2A12, LRP1B, ARHGEF10, DACT1, GSTO2, NDN, H2BC18, GOLGA6L4, CH507-236L23.2, SPARCL1, SLITRK6, GPC4, P2RX2, SIRAL2, NAP1L5, ATF3, COL21A1, PCDHA5, MTHFD2, ALCAM, SEC24D, GAD2, ASAP1, CYP1B1, OLFML2A,
RHCE, SLC22A31, RP11-652G5.2, HLA-DMB, CABYR, BMP8B, PLXND1, ULBP1, GBE1, SERPINE1, INPP5D, PRRX1, PREX2, DPYS, ST8SIA6, NLRP2, C1QL4, CHST15, SPINT1, KCNIP1, ANGPT1, MICB, CCZ1, TVP23C-CDRT4, MAF,
HNF1B, FBLN2, HSPG2, PTCHD4, LINC02693, TNFRSF10B, CCDC198, HOXB3, PDPR, ZNF676, SLPI, CCBE1, SLC27A6, TNFRSF10D, LLNLR-285B5.1, PRR18, PPIEL, PCDHGA8, INPP5F, ZNF300P1, AC093616.4, POFUT1, AQP12B, SNRPN, VANGL1,
PLCG2, HOXB7, ATF5, PTX3, GASK1B, GSTT1, ALOX15, LRRC3, TGFBR2, FOXF1, NPR1, WT1, TRIM4, ZFP28, FOLH1, MAP7D2, RGS5, PWP2, SCD, CH507-9B2.1, SVIL, SRPX, PAX2, HSPA2, ASXL1,
ARHGAP6, ZNF492, PGPEP1, GOLGA8Q, AK4P1, SORD2P, HOXB4, HOXC4, GATD3, PTCHD3P1, IL11, DUSP15, ANXA2, IGSF1, LBX2, IGFN1, PLA2G7, LRRC61, EGFL7, TRIL, STK26, PCDHB5, VDR, ZNF257, BCAR3,
COL16A1, CH507-338C24.2, SKAP2, TM9SF4, BIRC7, TMEM176A, IP6K3, CES1, PRDM16, SMOC2, PAX8, MUC4, HS6ST2, TYMP, GAPDH, POPDC1, NIBAN1, TRH, ZNF229, PRKCD, CIMAP1B, SYNE3, RBM20, RUNX1, HOXA3

Down-regulated or lower (249):
ABCG4, ABLIM2, AC004556.1, AC068279.3, AC090774.2, AC093162.5, AC125232.1, AC136352.3, AC136616.1, AC138035.3, AC213203.1, AC240274.1, AC254995.1, ADCY5, ADGRB1, ADRA1A, AGAP9, AHRR, AKAP17A, AL589743.1, AMH, ANO2, APOBEC3B, APOL4, AQP3,
ARHGEF17, ARL5C, ASIC4, ASMTL, ATP8B3, BAGE2, BTNL2, C12orf56, C1QTNF3, C7orf33, CARD14, CASTOR3P, CATSPER2, CCDC144NL, CCDC163, CCDC181, CCK, CCZ1B, CD99, CD99P1, CDC50B, CDCA3, CDKN1C, CH17-296N19.1, CH507-9B2.3,
CH507-9B2.5, CHCHD2, CHRNA3, COL2A1, CORO2B, CROCC, CROCCP2, CTBP2, CTNS, CTSF, CYP2C8, CYP2D6, CYTH2, DAPL1, DDX11L2, DDX3Y, DENND2A, DHRSX, DNASE1L3, DOC2GP, DOCK8, DPY19L2, DUSP22, DUXAP9, EIF1AY,
EOMES, EPHA8, ERAP2, EYA2, F8A3, FAM184B, FAR2P1, FAR2P2, FAR2P4, FBP2, FBXO31, FES, FJX1, FO538757.1, FOXD4, FRG1BP, FRG1CP, FRMPD2B, GADD45G, GGACT, GNG13, GPR78, GRAMD1B, GRM6, GSTM1,
GSTM5, GSTT2B, GTF2IP4, GTPBP6, GYG2P1, H4C11, HERC2P3, HERC2P5, HERC2P8, HYDIN2, HYPK, IGSF9, IL3RA, INHBB, IQCN, ITIH4, JAM2, KATNIP, KCNH8, KCTD15, KDM5D, KIAA1755, KL, KLF2P1, LEMD1,
LGI4, LRIT2, LRRC37A2, LRRC56, LRTM1, LY6G5C, ME3, MED15P9, MINK1, MMADHC, MOK, MSI1, MST1L, MST1P2, MTND5P11, MYO9B, NAPRT, NEUROG1, NIPAL1, NLGN4Y, NOC4L, NOMO3, NPIPA3, NTM, NUDT8,
NXF1, P2RY8, PARP4P1, PASK, PCBP4, PCDH11Y, PCDHA1, PCDHA11, PCDHA6, PCDHB14, PCDHB16, PCDHB7, PCDHB9, PCDHGA3, PCDHGA7, PCDHGB7, PECAM1, PGAM2, PHACTR1, PLCXD1, PLD4, PPP2R3B, PRKCH, PRKY, PSPH,
PSPHP1, PXMP4, PYROXD2, QDPR, RABL2A, RASD1, REEP6, REP15, RHBDL3, RNASEH1P1, RNF181, RP11-111F5.5, RP11-114H24.2, RP11-124L9.6, RP11-15K19.2, RP11-17M15.2, RP11-206L10.2, RP11-206P5.2, RP11-22B23.2, RP11-291L22.9, RP11-344E13.1, RP11-463O9.1, RP11-468E2.2, RP11-474L23.3, RP11-619A10.1,
RP4-669L17.8, RP4-669P10.19, RPS26, RPS4Y1, SAMD11, SEMA4B, SERTAD4, SFRP2, SLC17A7, SLC1A7, SLC25A6, SLC30A8, SLC39A5, SLC6A10P, SLC6A17, SLC6A9, SLCO4A1, SNCAIP, SVOP, TAC1, TAL2, TBC1D27P, TBX10, TCAM1P, TJP2,
TMSB4Y, TNN, TRIM6, TXLNGY, TYW1B, ULK4P2, USP9Y, UTY, WASH4P, WASH7P, WDR62, WFIKKN1, WHRN, XKRYP7, YPEL3, ZAP70, ZBED1, ZDHHC11, ZFY, ZNF439, ZNF514, ZNF837, ZNG1A, ZNG1F

Gene list: Retinitis Pigmentosa Harboring Pde6B GSE141531 1
Study: GSE141531
